Gene list: BRD-K64052750_gefitinib_HCC515_24_h_0.04_um
Species: Homo sapiens
Database: Harmonizome dataset LINCS L1000 CMAP Signatures of Differentially Expressed Genes for Small Molecules
Set type: small molecule perturbation
Association: gene-small molecule associations by differential expression of gene following small molecule perturbation
Measurement: gene expression by L1000 assay

Increased expression (42):
- PROM1 (prominin 1)
- FLRT3 (fibronectin leucine rich transmembrane protein 3)
- MSMB (microseminoprotein beta)
- TRIM29 (tripartite motif containing 29)
- SYT17 (synaptotagmin 17)
- QPCT (glutaminyl-peptide cyclotransferase)
- TCTA (T cell leukemia translocation altered)
- TMC5 (transmembrane channel like 5)
- KCNJ16 (potassium inwardly rectifying channel subfamily J member 16)
- PHYH (phytanoyl-CoA 2-hydroxylase)
- RPP38 (ribonuclease P/MRP subunit p38)
- KAZN (kazrin, periplakin interacting protein)
- NEAT1 (nuclear paraspeckle assembly transcript 1)
- SRSF5 (serine and arginine rich splicing factor 5)
- S100P (S100 calcium binding protein P)
- FADS3 (fatty acid desaturase 3)
- CSRP2 (cysteine and glycine rich protein 2)
- KDM5D (lysine demethylase 5D)
- KRT7 (keratin 7)
- GNAS (GNAS complex locus)
- PFKL (phosphofructokinase, liver type)
- ELF5 (E74 like ETS transcription factor 5)
- TSPYL5 (TSPY like 5)
- NR3C1 (nuclear receptor subfamily 3 group C member 1)
- GUCY1A1 (guanylate cyclase 1 soluble subunit alpha 1)
- RPS4Y1 (ribosomal protein S4 Y-linked 1)
- DDX3Y (DEAD-box helicase 3 Y-linked)
- HLA-DQA1 (major histocompatibility complex, class II, DQ alpha 1)
- COL4A3 (collagen type IV alpha 3 chain)
- TKT (transketolase)
- CIAO3 (cytosolic iron-sulfur assembly component 3)
- GPC3 (glypican 3)
- PTPN6 (protein tyrosine phosphatase non-receptor type 6)
- SULT1C2 (sulfotransferase family 1C member 2)
- HMOX1 (heme oxygenase 1)
- FXYD2 (FXYD domain containing ion transport regulator 2)
- SPOCK1 (SPARC (osteonectin), cwcv and kazal like domains proteoglycan 1)
- NR2F2 (nuclear receptor subfamily 2 group F member 2)
- NUPR1 (nuclear protein 1, transcriptional regulator)
- 1060P11.3
- CXCR4 (C-X-C motif chemokine receptor 4)
- PTPRM (protein tyrosine phosphatase receptor type M)

Decreased expression (31):
MMD DUSP6 PHLDA1 CTH HAL TM4SF1 IFITM1 COL1A2 CCND1 MT1E PRDX2 UGT2B17 IFI27 GGH EGR3 NR4A2 SLC39A8 XIST LEPR F2RL1 COL3A1 SELENOP TIAM1 FOSL1 DNAJC12
NLGN4X CHL1 ESR1 HOPX CPB1 GAL
